Gene list: 7d NPX
Species: Rattus norvegicus
Database: Enrichr library TG GATES 2020
Set type: genes differentially expressed in rat or human cells and tissues after a compound
Resource: https://toxico.nibiohn.go.jp/english/

Genes (894):
2610008E11Rikl, Aadac, Abat, Abca3, Abca8, Abcc2, Abcd1, Abcg1, Abcg5, Abhd2, Abi2, Abi3bp, Acadl, Acadm, Dap, Acer2, Acly, Acot13, Acot4, Acsl1, Acvr2b, Adar, Adcy6, Adh7, Adhfe1,
Adipor2, Adora2b, Adss1, Adtrp, Afmid, Agmo, Agpat2, Ahctf1, Ahsa1, Ahsp, Aimp1, Akirin1, Akr1c1, Akr1c14, Akr1c3l1, Akr1e2, Akr7a3, Alas2, Albfm1, Aldh1a3, Aldh1b1, Aldh1l1, Aldh5a1, Aldh9a1, ALDR5,
Alox15, Alyref, AMD2, Ankrd44, Anks4b, Ano7, Ano9, Aox1, Apoa4, Apobec1, Apol7a, Aqp7, Arhgap1, Arhgap24, Arid4a, Arl6ip1, Armc9, Arpc1b, Arpc5l, Arpp19, Arrdc3, Arsi, Asah1, Asns, Aspa,
Ass1, Tat, Atg16l2, Atl3, Atosa, Atox1, Atp5if1, Atxn1l, Axin1, Axin2, Bag3, Bbox1, Bbs7, Bdh1, Bkgd, Bmf, Bphl, Bptf, Bst2, Btg2, Bzw1, C10h17orf58, C1qtnf1, C1S1, C2cd2,
C4bpa, C4bpb, C5ar1, C8h11orf52, Ca3, Ca8, Cacybp, Caprin2, Cars1, Cars2, Caskin2, Casp12, Cav2, CBM2, Ccdc137, Ccl21, Ccn2, Ccna2, Ccnb2, Ccnd1, Cct5, Cct6a, Cct8, Cd163, Cd302,
Cd52, Cd53, Cd63, Cdc25b, Cdc73, Cdca8, Cdip1, Cdk18, Cdkn1a, Cebpd, Cebpz, Cela1, Cers2, Cert1, Ces1c, Ces1d, Ces1e, Cfd, Cfl2, Cgn, Cgrrf1, Chd1l, Chi3l1, Chka, Chordc1,
Ciapin1, Cic, Cirbp, Cks2, Clcn3, Clcn5, Cldn10, Cldn25, Clec4m, Cmbl, Cmtm6, Cndp1, Cnpl, Col18a1, Col1a2, Col5a2, Cops8, Copz2, Cpne8, Cpox, Cpsf2, Cpt1a, Cpt2, Crebzf, Crem,
Crls1, Cry1, Cryl1, Csad, Csf1, Csf1r, Csrp1, Ctla2a, Cxcl1, Cxcl12, Cxcl9, Cyc1, Cyp17a1, Cyp26a1, Cyp2d3, Cyp2d4, Cyp2e1, Cyp2f4, Cyp2t1, Cyp2u1, Cyp3a23-3a1, Cyp3a9, Cyp4a1, Cyp4f6, Cyp51,
Dab1, Dapk1, Dapk2, Dbt, Dcaf11, Dcn, Dcph1, Dcun1d2, Dcxr, Ddc, Ddx39a, Ddx52, Dennd1b, Dennd2a, Dennd4c, Depdc7, Deptor, Dhtkd1, Dhx30, Dlg4, Dmac2l, Dmgdh, Dnaaf9, Dnph1, Dpp4,
Dsc2, Dspp, Dtx3l, Dtx4, Dusp5, Dusp6, Eaf2, Eci1, Ecm1, Ect2, Edem1, Efemp2, Efna1, Efna5, Egr1, Ehbp1, Lbp, Elapor1, Elovl5, Elovl6, Eml4, Enc1, Entpd5, Ephx1, Eprs1,
Erg28, Ero1a, Esf1, Esr1, Esrrg, Ethe1, Exd2, F5, Fabp4, Fabp7, Fahd1, Fam13a, Fam171a1, Fam32a, Fasn, Fastkd5, Fbxo11, Fbxo17, Fdxr, Fga, Fgf21, Fgl1, Fgr, Fhl1, Fitm2,
Fkbp11, Fkbp4, Fkbp5, Fmo1, Fn3krp, Fndc4, Foxa3, Foxh1, Foxq1, Frzb, Fundc2, Fxyd1, Fzd4, Gas6, Gbe1, Gchfr, Gclc, Gclm, Gcnt2, Gfra3, Gga2, Ghitm, Gjb2, Gjd3, Glrx5,
Gls2, Glt8d1, Glud1, GM20498, Gnat1, Gnpnat1, Gpam, Gpat4, Gpcpd1, Gpr107, Gpt, Gpt2, Gpx1, Grem2, Grk6, Gstm1, Gsta3, Gstm2, Gstm4, Gsto1, Gstp3, Gucy1b2, Gucy2c, Gulo, H6pd, Hacd3,
Hagh, Hamp, Hao2, Hbb-b1, Hccs, Hdac2, Hdgf, Hemgn, Hif1a, Higd1a, Hmgcs1, Hmox1, Hsd11b2, Hsd17b7, Hsdl2, Hsp90ab1, Hspa4, Hspb8, Hspe1, Hsph1, Hyls1, Icoslg, Id2, Id4, Idi1,
Ifgga2l1, Ifi44, Ifnar2, Ifrd1, Igf1r, IGF1SL2, Igf2bp3, Igfals, Igfbp2, Igfbp3, Igfbp7, Igg-2a, IGHM, Igll2, Igsf6, Igtp, Il1r1, Il1rap, Il1rn, Il6r, Il6st, Il7, Inhba, Inhbe, Inmt,
Inpp5b, Insig1, Insig2, Ints5, Irak3, Irs2, Irs3, Isyna1, Itga6, Itgal, Itih4, Ivd, Jak3, Jam2, Jchain, Junb, Kcnh8, Kctd2, Kctd6, Khk, Kif16b, KIS2, Klc4, Klf10, Klf3,
Klf4, Klhl2, Klhl7, Klkb1, Klrg1, Kng2, Kpna4, Krt4, Krt6c, Kyat3, Kynu, L3hypdh, Lactb2, Lamc2, Lcn2, Ldah, Ldhd, Lect2, Lepr, Letm1, Lgals3, Lima1, Lipc, LOC100911030, LOC100912093,
LOC102548592, LOC102550606, LOC102553902, LOC102555644, LOC134484068, LOC501038, Lonp2, Lox, Lpin1, Lpl, Lpp, Lrat, Lrp3, Lsm8, Lss, Ltbp1, Ltbr, Ltc4s, Lurap1l, Lyst, Mab21l3, Macir, Macrod1, Magix, Map7d1,
Mcf2l, Mcrip2, Mcts2, Mcur1, Mdh1, Mdp1, Me1, Meis1, MFAP1B, Mfge8, Mga, Mgll, Mgst3, Mical2, Midn, Mif, Mims2, Mipep, Mix23, Mlxipl, Mmd2, Mmgt1, Mmp15, Mmp2, Mmut,
Mocs2, Mpc1, Mphosph8, Mro, Mrpl15, Mrpl47, Msantd4, Msmo1, Msra, Mt2, Mtmr7, Mto1, Mtrf1l, Mturn, Mup4l1, MUP8, Mvk, Myadm, Myl9, Myo18a, Myo7b, Myocd, Myorg, Mzt2, Naa15,
Nab2, Nadk, Nadk2, Naprt, Napsa, Nat8, Nav2, Ncald, NCR3-PS, Ndfip1, Ndrg2, Ndufaf1, Ndufaf4, Ndufb5, Ndufb6, Ndufb7, Ndufs3, Ndufs7, Nectin2, Nectin3, Nfe2l2, Nfib, Nfkbia, Nfkbiz, Nifk,
Nme2, Noct, Nop58, Nos1ap, Npdc1, Nr0b2, Nr1d1, Nr3c1, Nrbp2, Nrep, Nrip1, Nupr1, Nutf2, Oas1a, Obp3, Olr59, Oplah, Optc, Omd, Orm1, Osbpl11, Otc, P2ry2, Pabpc1l2a, Pabpc4, Palm2akap2,
Palmd, Papss2, Paqr7, Pard6b, Park7, Parp14, Parp9, Pax2, Pcca, Pclaf, Pcolce, Pcsk6, Pcsk9, Pdcd6ip, Pdk2, Pdp2, Pebp1, Per2, Perp, Pex11a, Pf4, Pfdn2, Pfdn6, Pgam5, Pgk1,
Pgpep1, Phgdh, Phlda3, Pik3c2g, Pikfyve, Pim1, Pink1, Pira2, Pklr, Pla1a, Pla2g12a, Pla2g2a, Plcb1, Plec, Plekhb1, Plin2, Plin5, Plk2, Plpp2, Plpp5, Plppr3, Pls3, Plxnb1, Pm20d1, Pm20d2,
Pmepa1, Pnck, Pnkd, Pno1, Polr2k, Pon1, Pon3, Pou6f1, Ppa1, Ppa2, Ppara, Ppard, Ppdpf, Ppia, Ppid, Ppil3, Ppm1b, Ppp1r3b, Ppp2r2a, Ppp2r5e, Praf2, Prcp, Prelid3b, Prkaca, Prkar2a,
Prodh1, Prox1, Prr12, Prr5, Prxl2b, Psat1, Psmc6, Psmd14, Psmd5, Psmf1, Ptgr1, Ptms, Ptpn3, Ptprd, Ptprf, Pygl, Qdpr, R3hdm2, Rab17, Rab30, Rab40b, Rab8b, Racgap1, Rala, Ramp2,
Rapgef5, Rars2, Rasd1, Rassf3, Rassf6, Rbfa, Rbm38, Rbpj, Rcan1, Rcbtb2, Retreg1, Rgs5, Rhbdd1, Rhbdf1, Rhd, Rhobtb3, Rhot1, Rin2, Ripk4, Rmdn2, Rnaseh2c, Rnd2, Rnf125, Rnf141, Rngtt,
Rnpepl1, Robo3, Rora, Rras, Rsad2, Rsrp1, RT1-CE5, RT1-Db1, Rt1-ec2, S100a8, S100a9, S1pr1, Saxo4, Sbk1, Scap, Scarb1, Sccpdh, Scd, Scly, Scn1b, Scrn3, Sdf2l1, Sdha, Sdhd, Sds,
Sec11c, Selenbp1, Selenoh, Sema4a, Serpina11, Serpina3n, Serpina7, Serpinb1a, Sesn2, Setd5, Sez6, Sgf29, Sgk1, Sh3bgr, Sh3bp5, Siglecf, Sik2, Simc1, Sirpa, Skil, Slc13a3, Slc13a4, Slc13a5, Slc17a1, Slc17a3,
Slc17a4, Slc22a1, Slc22a23, Slc25a17, Slc25a21, Slc25a25, Slc26a1, Slc30a3, Slc34a2, Slc35f5, Slc38a3, Slc39a10, Slc39a13, Slc39a14, Slc39a4, Slc41a1, Slc44a1, Slc45a3, Slc46a1, Slc4a1, Slc4a4, Slc7a7, Slc9a6, Slc9b2, Slco1a4,
Slco1a6, Smad7, Smarca2, Smlr1, Smo, Smpdl3b, Smtn, Smtnl2, Smyd2, Snx11, Socs3, Sord, Sorl1, Sos2, Spc24, Spc25, Spice1, Spidr, Spink1, Spon2, Sppl2a, Spsb4, Sqle, Sqstm1, Sri,
Srsf1, Srsf2, Srxn1, Ssr1, Ssx2ip, St13, St3gal4, St6galnac2, Stab2, Stac3, Stard10, Stard5, Stat3, Steap4, Stimate, Stip1, Stk11, Stom, Stx18, Sucla2, Sugct, Svil, Syt2, Tbk1, Tbl1x,
Tbx3, Tcf19, Tcp1, Tead1, Tent5c, Tex264, Tff1, Tfpi, Tfr2, Tfrc, Tgs1, Thbd, Thrsp, Timp1, Tkfc, Tkt, Tle1, Tm2d3, Tmcc3, Tmed3, Tmed5, Tmem176a, Tmem33, Tmem37, Tmem98,
Tmpo, Tmt1b, Tnfaip2, Tnfrsf21, Tnfrsf9, Tnfsf13, Tob2, Tom1, Tom1l2, Tomt, Top2a, Tp53bp2, Tp53rka, Tppp, Tra2a, Trim14, Trim47, Trpm4, Tsc22d1, Tsc22d3, Tsku, Tspo, Tspyl4, Ttc36, Tuba4a,
Tubb1, Tubb4a, Tubb4b, Tufm, Tut4, Twnk, Txnrd1, Ube2a, Ube2b, Ube2i-ps4, Ube2k, Ube2o, Ugt2a1, Ugt2b34l1, Upp1, Uqcrfs1, Uroc1, Usf2, Usp18, Usp38, Usp39, Uspl1, Vcf2, Vegfb, Vipr1,
Vwf, Wac-ps1, Wfdc2, Wfdc21, Xpnpep2, Zan, Zbtb20, Zc3h12a, Zfp266, Zfp354a, Zfp36l2, Zfp385a, Zfp68, ZFP750, Zfp933, Zfr, Znrf1
